Gene set: Diisopropyl Fluorophosphate-3.75 mg/kg in Water-Rat-Liver-3d
Species: Rattus norvegicus
Database: Enrichr library DrugMatrix
Set type: genes differentially expressed in rat or human cells and tissues after a compound
Resource: https://ntp.niehs.nih.gov/drugmatrix/

Up-regulated or higher (356):
Fkbp11, Proc, Gadd45a, Ebpl, Acaa1b, Acadl, Ppp1r14a, Prdx4, Psmb7, Ctsh, Anp32a, Foxa2, Sccpdh, Rufy3, Haao, Tcp1, Pc, Rarres2, Tnfsf12, Plbd2, C3, Sub1, Plbd1, Ssr2, Hmgn1,
Hibadh, C4bpa, Plg, Cyp4f6, Abcc6, SULT1C1, Fah, Lman1, Etf1, Tspan12, Alad, RGD1563521, Acads, Acsl5, Lcat, Kynu, Klkb1, Dcph1, Rnf130, Phb2, Apoa1, Gmppa, Fads1, Doc2g, Pcyt2,
Arf5, RGD1309362, Khk, F10, Acaca, Csad, RGD1561181, Sult2a1, Ttc1, Erp29, Serpina11, Asgr1, Hspa8, Bsg, Rpl6, Cuta, Mrpl10, Pacc1, Dnpep, Rdh11, Mrpl42, Itih3, Wdr18, Prkag1, Tubb4b,
Cyp2a2, Urod, Acaa2, Samm50, Ugt2b15, Cfap20, Swi5, Tpt1, Hal, Dpys, Tmem97, Dynll2, Psmc2, Yipf5, Gars1, Echs1, Pgk1, Ndufs2, Tmbim6, Cyp7a1, Ndufa10l1, Anapc11, Hsd17b2, Rpl29, Slc3a2,
Nudt16l1, Psmc1, Cyp2c22, Tmem176a, Fbp1, Camta2, Gnmt, Lamtor2, Pmvk, Sod1, Gstt1, Cavin3, Echdc2, Timm23, Ier2, Trappc6a, Abcc2, Cdk19, Clns1a, Stap2, Atp5f1c, Eef2, Atp5mc1, Adh1c, Rnf10,
Ndufs7, Mrps9, Uqcrc2, Maml3, Slc6a13, Rpsa, Arl1, Lamtor1, Sdhb, Fads2, Mat1a, Anapc5, Mrps25, Psme2, Tmem53, Psmg1, Fbxo7, Nsdhl, Pdia3, Abcb11, Taldo1, Atp5mc2, Pklr, Afg3l2, RT1-Da,
Etfb, Rcbtb2, Gamt, Pgls, Pdia4, Cox5a, Cbr4, Gss, Tuba1b, Apoa2, Prdx1, Psma2, Acsl1, Lhpp, Gstt3, Rack1, Nipsnap1, Gys2, Mkln1, Tst, Plpp3, Hypk, C9, Psmd6, Psmc5,
Chd7, Ephx1, Mrps14, Ldhal1, Smap2, Gatm, Cops4, Trappc1, Amacr, Fbxw5, Stbd1, Snrnp25, Mgat1, Ptpn12, Vtn, Dgat2, Herpud1, Ace, Rps10, Gsta2, Ndufa3, Hsd17b10, Polr2c, Acly, Vdac2,
C1qbp, Ftcd, Ctsf, Slc22a7, Mrpl27, Sdc2, Dcxr, Tle5, Kmo, Atf3, Serpina3m, Mecr, Ces1c, Emc10, Mrps18b, Fcgrt, Rnh1, Decr1, Akr1a1, Xylb, Pyroxd2, Ciapin1, Use1, Auh, Lias,
Cyp2e1, Tpsb2, Cnot10, Smox, Emc6, Sigmar1, Slc22a1, Macrod1, RGD1565157, Id3, Mocs1, Sult1e1, Mpst, Trir, Tnf, Txndc15, Mrps7, Cdc42, Masp2, Camsap2, Osbpl9, Clec4f, Cbs, Mrps23, Gstp1,
CES5, Mrpl43, Cyp2c11, Slc25a3, Srrm2, Ctsc, Akr7a3, Mvd, Prlr, Mgst1, Fgb, Pmm2, Slc27a2, Ak3, Pdk1, Mrps35, Mtarc1, Psme1, Nipsnap3a, Enpp2, Clic2, Ethe1, Acta2, Comt, Tbca,
Dao, Prodh2, Fasn, Hspe1, Atad3a, Grhpr, Timm13, Wbp2, Jup, Mpnd, Nme2, Aldh3a2, Atp5f1d, Ddx24, Cenpi, Ndufb8, Cope, Eif4ebp1, Ninj1, Erlin1, Gckr, Slc66a2, Lamp2, Pop5, Hacd2,
Psmd5, Hsd17b6, Cyp2c6, Ap2m1, Sqor, Park7, Me1, Ttc13, Aspg, Copb2, Ncln, Gstm1, Gsta3, Apoc1, Unc50, Cideb, Adh4, Rpl12, Exosc4, Naxd, Aox1, Gjb1, Urah, Cxcl1, Slc2a5, Retsat,
Rnls, RGD1564906, Upb1, Psma4, Tmem14c, Osgin1, Psmb10, Gda, Secisbp2l, Sirt5, Pemt, Dohh, Mrpl32, Ndufv2, Cib1, S100a16, Nubp1, Ppp2r1b, Stac3, Adtrp, Rps8, Plk2, Os9, Acox2, Acy1,
Rbbp7, Fabp1, Psma6, Rbis, Adipor2

Down-regulated or lower (244):
Aadac, Aadat, Acad8, Acadm, Acadvl, Acox1, Acsl4, Adhfe1, Adora3, Adss2, Ahcy, Akr1c14, Akr1d1, Alb, Aldh6a1, Amfr, Ang, Apcs, Apoa5, Apoe, As3mt, Asic3, Tat, Atp5mc3, Atp5mf,
Atp6ap2, Azgp1, Baat, Babam2, Banf1, Bckdhb, Bkgd, Bzw1, C17h6orf62-ps1, C1qa, C1qc, C4bpb, C5h1orf50, C9h2orf69, Ca3, Ccl6, Cd14, Cd302, Cdc50a, Cdo1, Cdv3l1, Cebpa, Cept1, Cfi, Cggbp1,
Chmp5, Churc1, Clp1, Clpx, Cmbl, Cmpk1, Cops9, Cp, Cpb2, Crem, Crot, Cth, Cxcl12, Cyb5a, Cycs, Cyp1a2, Cyp3a18, Cyp3a23-3a1, Ddc, Depp1, Dhtkd1, Dio1, Dlc1, Dpyd, Dram2,
Ece1, Ehhadh, Eif5, Ephx2, Esd, Fabp7, Fahd2a, Fbxo9, Fcna, Fmo3, Furin, G0s2, Gc, Gdi2, Glod5, Gls2, Glul, Gnb1, Gnpnat1, Gucy1b2, Gusb, Hacl1, Hadhb, Hao2, Hmga2,
Hp, Hprt1, Hrg, Hsbp1, HSD3B, Hsd3b7, Hspa5, Ibsp, Icam1, Igfbp3, Ilk, Inhbe, Inmt, Insig2, Isca2, Itih4, Ivd, Pnp, Kmt2b, Ldha, Lgals8, LOC120101643, LOC685548, Lrpap1, Ltap1,
Lyplal1, Mag, Manf, Map2k5, Mat2b, Mbl1, Mcee, Mrfap1, Mrps33, Mrps5, Mtarc2, Mtch2, Ndfip1, Ndufb11, Nedd4, Nfib, Nlgn2, Nnt, Npc2, Nptxr, Nr1h4, Nrbp2, Nrep, Nudt7, Orm1,
Ostf1, P4hb, Pabir1, Pah, Pawr, Pbld1, Pcca, Pck1, Pdia5, Pecr, Perp, Pgrmc1, Phlda3, Pigr, Pitrm1, Plac8, Pmpca, Pnrc1, Pon1, Pon2, Popdc2, Ppa1, Ppp1r3c, Prph, Psma5,
Psmb3, Rbm39, Reep6, RGD1565889, Rida, Rmnd5a, Rnf103, Rpl32, Rpl39, Rps15, Rps17, Rps20, Rps6, Sar1b, Scp2, Sdf2l1, Sdhd, Sec11a, Sec11c, Sec22b, Sec23b, Selenop, Sephs2, Serp1, Serpina10,
Serpina3n, Serpind1, Sert1, Shmt2, Slc16a1, Slc22a18, Slc25a30, Slc37a4, Slc38a2, Slco2b1, Smim14, Smpd1, Smpdl3a, Snw1, Sparc, Spcs3, Spp2, Sptbn1, St3gal6, Stmn1, Sult1a1, Tacr1, Tent2, Tfrc, Tm4sf4,
Tmed2, Tmed7, Tmem205, Tmem256, Tmpo, Tmt1a, Tram1, Trap1, Tsc22d1, Txn1, Txnip, Ubqln1, Ugdh, Ugp2, UGT1A6, Uqcrh, Uso1, Vdac3, Zfand6
